# TMEM201

Organism: Homo sapiens
Source: CM4AI KOLF21J CRISPRi Gene Perturbation Atlas, Harmonizome

Up-regulated genes (225):
NMBR CHADL PABPN1L BATF3 STX11 C1QTNF9 PRICKLE4 ACTL8 KCNK9 TMEM89 RAF1 FAM209A IL5RA CPB2 SGPP2 RNASE6 COPZ2 VWA3A MYOM3 PYHIN1 ACSL1 RHOV ALDH8A1 CALCA IRX4
BTBD3 SMIM9 PCDHA7 CDK5 RGL4 HIC1 SAG TMEM71 ABCC9 RPEL1 FETUB ZBTB42 U2AF1 WDR89 MEOX2 EXD1 EIF3G EFCAB6 PDZD9 HEPACAM2 KCNE2 IFNGR1 SCNN1B POPDC2 LRRC71
TNFRSF19 TAL2 EMP1 TAS2R43 FOXD2 TSLIG2 IFT27 PSTPIP1 ADTRP KCNJ9 GOLGA6L10 PBX4 WNT10B PI16 PDC CFAP97D2 TRIM61 LHX6 PUM2 GPC2 HEPACAM SELP ATP5MF AMBP PTPRQ
THSD8 DHFR SFTPA2 SCN4B PHGR1 ST6GALNAC2 FAM107A PCDHB11 SCGN TNRC6C METTL21C PRR35 DKK1 MAGOHB NMUR2 HSF4 CELF3 TEKT2 NMRK1 CXCL16 PIGW LMOD2 AKR1C2 RIMBP3C NPAP1
ACSM4 C10orf90 C1orf146 P2RY8 ACP4 GP1BB IRX5 RHOJ PNOC RTN1 PRG4 PRR18 MUC7 SUPT16H DNAH2 AQP1 RORC ADAT3 HYAL4 OR7C1 TNFRSF4 PTGER2 SH2D4A SGCA NMUR1
MAPRE2 FEN1 PLET1 TACR2 SLC33A1 KLHL41 OSBPL10 MYH7B AFAP1L2 EMX2 LTK CSAG3 RGPD4 AMER2 CIMIP2A FOXG1 MAMDC4 ARMCX5-GPRASP2 XPNPEP2 KLK3 MYO1G FAM240C PHYHIPL NUTM2B IL26
TSPAN32 RUFY4 ABCA10 CHCHD10 ECT2 GSTT2B BSPH1 MAS1 TEX13C PCDHA13 HBM OR10A3 ZNF517 CXCR4 THBD PAX2 UBA7 DEFB1 SPRN LHX2 KLK6 HOATZ ASPA MS4A15 BDKRB2
SLC38A8 KLRC3 CLXN YIF1B GFAP SYTL4 KCTD3 TMPRSS11F MYOC SRPK3 CLPS MEOX1 ZCCHC12 IL18R1 IL22RA1 ALPK2 CFHR4 KTI12 DMBX1 SPATS2 GNA15 C8orf74 SOS2 MUCL3 PABPC1L2A
ALDH3A1 MMACHC MEGF10-DT HRCT1 VAMP5 PROC NELL1 S100B RAB7B BTC CXCL2 SLC6A3 ATP13A5 SLC19A2 PDCD4 RHAG CD96 ASB9 C5AR1 REPS1 GPR84 GP5 SIN3B SIRPB2 GPR75
